# LDN-192960

Organism: Homo sapiens
Source: Enrichr library Proteomics Drug Atlas 2023
Set type: proteins whose abundance changes after treatment with a compound
Resource: https://www.nature.com/articles/s41587-022-01539-0

Up-regulated or higher (145):
VTN PLAUR LAPTM4A CRISPLD2 FOXD2 CDCA3 SERAC1 ELOVL6 APOE PRSS23 PRG4 CARD19 ZSCAN29 ANLN CCN1 SERINC3 STK36 WSB2 CCNA2 HSPA1A IDI1 F10 HSPA6 CST6 F2
SLC71A2 DENND4A ITPKC AURKB SMTN CAV2 TNFRSF10D STK17A FHL2 DHCR7 KDELR2 LAMB3 ITM2B PLK4 SLC4A3 MSANTD2 ROGDI STARD4 NDFIP2 CCDC158 H1-0 RELB GTSE1 FAS FLNC
MAP4 C1QTNF3 MICA CYP4F11 TOB1 B4GALT5 LDLR INHBA APOB SYTL2 ADCY9 PPM1D SCD F5 MAP1LC3B2 SESN2 COL14A1 TROAP CHAC2 STX1A PCSK9 CKAP2L SPNS1 PET100 ENC1
AURKA GCH1 HMGCS1 TACC3 HMGCR CTHRC1 CLU RWDD2B PDE9A NDFIP1 TUBAL3 HGFAC KPNA2 TIMP3 SLC6A6 TAX1BP1 TNFRSF12A RNASE4 ABHD3 FBXO44 ACTB VCAN FRS2 ZNF544 KDELR1
HMOX1 LRR1 RNF149 OGFRL1 COL13A1 LAMA3 IGFBP3 MCL1 TNFRSF10B LAMC2 FDFT1 NCKAP5L HSPH1 TMEM59 BAHCC1 CEMIP LMBRD1 ZNF354B UBE2C CBR1 ABHD2 RNF145 ZCCHC10 RPUSD1 CKAP2
CCND1 ITM2C IGFN1 YIF1A ZNF616 CLK1 SQLE POTEE HMMR CKM MLH3 CCN2 TPX2 CDKN1A BAG3 PPP2CA BTBD3 AP1S2 NCOA4 CCNB1

Down-regulated or lower (143):
- ADCY6 (adenylate cyclase 6)
- BLOC1S5 (biogenesis of lysosomal organelles complex 1 subunit 5)
- UBE2D3 (ubiquitin conjugating enzyme E2 D3)
- SEPTIN7 (septin 7)
- ARL13B (ARF like GTPase 13B)
- EPHA1 (EPH receptor A1)
- PEX26 (peroxisomal biogenesis factor 26)
- ROR1 (ROR family WNT receptor 1)
- ENTPD4 (ectonucleoside triphosphate diphosphohydrolase 4)
- NDUFA3 (NADH:ubiquinone oxidoreductase subunit A3)
- DPH6 (diphthamine biosynthesis 6)
- CROCC2 (ciliary rootlet coiled-coil, rootletin family member 2)
- COA5 (cytochrome c oxidase assembly factor 5)
- ITFG2 (integrin alpha FG-GAP repeat containing 2)
- ARHGDIB (Rho GDP dissociation inhibitor beta)
- UCHL5 (ubiquitin C-terminal hydrolase L5)
- TSLIG3C (tRNA splicing ligase complex subunit 3C)
- COL5A1 (collagen type V alpha 1 chain)
- TIMCC (TIM double twin CX3C motif chaperone)
- TMEM263 (transmembrane protein 263)
- SF1 (splicing factor 1)
- SLC39A11 (solute carrier family 39 member 11)
- ANTKMT (adenine nucleotide translocase lysine methyltransferase)
- ANKRD36 (ankyrin repeat domain 36)
- SLC3A2 (solute carrier family 3 member 2)
- FOXRED2 (FAD dependent oxidoreductase domain containing 2)
- LRFN4 (leucine rich repeat and fibronectin type III domain containing 4)
- FBXL6 (F-box and leucine rich repeat protein 6)
- BOD1 (biorientation of chromosomes in cell division 1)
- RETREG1 (reticulophagy regulator 1)
- FGB (fibrinogen beta chain)
- SEMA4G (semaphorin 4G)
- FGG (fibrinogen gamma chain)
- MLX (MAX dimerization protein MLX)
- SLC39A14 (solute carrier family 39 member 14)
- BRD10 (bromodomain containing 10)
- TTN (titin)
- S100A4 (S100 calcium binding protein A4)
- RAB26 (RAB26, member RAS oncogene family)
- NFYA (nuclear transcription factor Y subunit alpha)
- B2M (beta-2-microglobulin)
- SMPD1 (sphingomyelin phosphodiesterase 1)
- LRP11 (LDL receptor related protein 11)
- SLC1A4 (solute carrier family 1 member 4)
- KLHDC8B (kelch domain containing 8B)
- NCKAP1L (NCK associated protein 1 like)
- POF1B (POF1B actin binding protein)
- ANKRD26 (ankyrin repeat domain 26)
- RNASEH2C (ribonuclease H2 subunit C)
- KMT2B (lysine methyltransferase 2B)
- SLC33A1 (solute carrier family 33 member 1)
- GREB1 (growth regulating estrogen receptor binding 1)
- KIAA1210 (KIAA1210)
- ITGAM (integrin subunit alpha M)
- PSAT1 (phosphoserine aminotransferase 1)
- HNRNPU (heterogeneous nuclear ribonucleoprotein U)
- NFYB (nuclear transcription factor Y subunit beta)
- FZD1 (frizzled class receptor 1)
- CYB5D2 (cytochrome b5 domain containing 2)
- GPT2 (glutamic--pyruvic transaminase 2)
- MTARC2 (mitochondrial amidoxime reducing component 2)
- ICMT (isoprenylcysteine carboxyl methyltransferase)
- HSH2D (hematopoietic SH2 domain containing)
- NDUFAF3 (NADH:ubiquinone oxidoreductase complex assembly factor 3)
- TRIM29 (tripartite motif containing 29)
- METTL22 (methyltransferase 22, Kin17 lysine)
- DAD1 (defender against cell death 1)
- SERPINC1 (serpin family C member 1)
- SDHAF4 (succinate dehydrogenase complex assembly factor 4)
- CEP112 (centrosomal protein 112)
- LGALS3 (galectin 3)
- ZNRF1 (zinc and ring finger 1)
- CREG1 (cellular repressor of E1A stimulated genes 1)
- TDRD9 (tudor domain containing 9)
- NIBAN1 (niban apoptosis regulator 1)
- DDT (D-dopachrome tautomerase)
- BCAM (basal cell adhesion molecule (Lutheran blood group))
- SRD5A3 (steroid 5 alpha-reductase 3)
- RPE (ribulose-5-phosphate-3-epimerase)
- PDSS2 (decaprenyl diphosphate synthase subunit 2)
- PHGDH (phosphoglycerate dehydrogenase)
- SH2B2 (SH2B adaptor protein 2)
- ZNF611 (zinc finger protein 611)
- ZNF397 (zinc finger protein 397)
- TFAP2A (transcription factor AP-2 alpha)
- PSMB9 (proteasome 20S subunit beta 9)
- ST3GAL4 (ST3 beta-galactoside alpha-2,3-sialyltransferase 4)
- ADSS1 (adenylosuccinate synthase 1)
- SLC7A11 (solute carrier family 7 member 11)
- MPC2 (mitochondrial pyruvate carrier 2)
- PCK2 (phosphoenolpyruvate carboxykinase 2, mitochondrial)
- RFX7 (regulatory factor X7)
- TRMT112 (tRNA methyltransferase activator subunit 11-2)
- PTPN18 (protein tyrosine phosphatase non-receptor type 18)
- POMP (proteasome maturation protein)
- MYL3 (myosin light chain 3)
- SESN1 (sestrin 1)
- CCDC112 (coiled-coil domain containing 112)
- HPSE (heparanase)
- VSIG10 (V-set and immunoglobulin domain containing 10)
- MCM9 (minichromosome maintenance 9 homologous recombination repair factor)
- SELENOW (selenoprotein W)
- HMGB2 (high mobility group box 2)
- NDUFB8 (NADH:ubiquinone oxidoreductase subunit B8)
- HINT2 (histidine triad nucleotide binding protein 2)
- ZNF672 (zinc finger protein 672)
- DCHS2 (dachsous cadherin-related 2)
- ASNS (asparagine synthetase (glutamine-hydrolyzing))
- PON3 (paraoxonase 3)
- ADGRF1 (adhesion G protein-coupled receptor F1)
- CPE (carboxypeptidase E)
- SEZ6L2 (seizure related 6 homolog like 2)
- PHF19 (PHD finger protein 19)
- CASP10 (caspase 10)
- ANKRD12 (ankyrin repeat domain 12)
- TCEA2 (transcription elongation factor A2)
- PSMC1 (proteasome 26S subunit, ATPase 1)
- APPL2 (adaptor protein, phosphotyrosine interacting with PH domain and leucine zipper 2)
- PRODH (proline dehydrogenase 1)
- BAZ2B (bromodomain adjacent to zinc finger domain 2B)
- IFT22 (intraflagellar transport 22)
- CETN1 (centrin 1)
- RAB6D (RAB6D, member RAS oncogene family)
- GPX8 (glutathione peroxidase 8 (putative))
- RGN (regucalcin)
- GLRX (glutaredoxin)
- UNC13D (unc-13 homolog D)
- VIM (vimentin)
- POLI (DNA polymerase iota)
- SRR (serine racemase)
- SOX12 (SRY-box transcription factor 12)
- CDK18 (cyclin dependent kinase 18)
- VMP1 (vacuole membrane protein 1)
- PTPN9 (protein tyrosine phosphatase non-receptor type 9)
- PIH1D1 (PIH1 domain containing 1)
- CEP44 (centrosomal protein 44)
- CHAC1 (ChaC glutathione specific gamma-glutamylcyclotransferase 1)
- ZNF3 (zinc finger protein 3)
- DES (desmin)
- TRIM16 (tripartite motif containing 16)
- ABCD4 (ATP binding cassette subfamily D member 4)
- DCAF10 (DDB1 and CUL4 associated factor 10)
- LTBP1 (latent transforming growth factor beta binding protein 1)
